# YARS2

Organism: Homo sapiens
Source: Enrichr library LINCS L1000 CRISPR KO Consensus Sigs
Set type: genes differentially expressed after knockdown, knockout, mutation or overexpression of the named gene
Resource: https://maayanlab.cloud/sigcom-lincs/#/Download

Up-regulated or higher (243):
EPB41L4B, GBP2, KANK1, NDRG1, DNAJA3, SAMD4A, NOX1, BCAT1, PRR7, HACD3, SERPINB2, ATP10B, SLC39A6, PLS1, GJA1, CEACAM5, MET, TGFBR3, PAM, ACOX2, CYB5A, TUBA4A, TRIM22, CDH11, BST2,
PTTG1IP, LEPROT, MX1, CXCL8, FBXO2, SERPINB1, SLC7A11, PTPRN2, ETS2, SMAD3, NFATC3, ACD, TLR4, TUBB4B, SPRY2, KCTD12, ENAH, CAPN2, RHOB, RTN2, CXADR, FASTKD1, ADCY9, MMP12, AGPS,
IFITM3, MID1IP1, AGAP1, LPP, OXA1L, VAT1, CYB5R2, ISG15, MYO1B, UNC13B, ESR1, PPP1R3C, ACKR3, ECM1, RHBDF1, SCG2, KLF7, CALCA, NKX2-1, SIRT3, KCNK12, ABHD2, FZD5, FBXL12, SEL1L3,
NBPF10, DNAJA1, TKT, NVL, TTC39A, MEX3D, FRS2, VIL1, PMM2, EEF1A2, BIN1, RNASET2, VANGL1, IFIT1, ATP8B1, CHRNA3, ID4, FOXF1, NKTR, PAPSS2, KMT2A, PGGHG, PHLDA2, KIF2C, MYLK,
ZNF665, RHOBTB3, AP3D1, ABAT, EPHB2, FERMT1, PLEKHB1, SLC16A2, TMPRSS2, MN1, WEE1, NAP1L4, DAD1, ETFB, B3GNT2, DDX21, ESRP2, PIEZO2, PTPRD, IFI44L, KIF13B, DLC1, GLS, NPIPB3, HNMT,
IL32, LPCAT1, DYNC1LI2, RTN4, MAB21L2, CKB, CEACAM6, IFI27, RAB23, CERS2, RANBP2, SPINK1, SOX4, RAB1A, SOWAHC, ARHGEF10, CFTR, LRP4, PBX3, BAX, IPO7, CXCL14, CLU, ABCA2, TGFB2,
ACVR1, COX5B, MYO6, MINDY1, FLNB, STK39, EIF4H, SYNJ2, GPC4, WLS, TM4SF1, SLC38A1, AKIRIN1, UGT8, EIF2S3, ANXA2, SON, RAB3GAP2, TNFRSF11B, CIT, PLLP, SLC35D1, PPL, CDA, XPO7,
PLPP3, NDFIP1, TALDO1, TNFRSF10B, PUDP, AGT, IVL, ADM, GSTM3, CCN2, SNX7, TUBB2A, ACTB, SELENOP, AKR1B10, IFIT3, GULP1, KBTBD11, PRRG1, KLF6, SCARB2, CEMIP, NAV2, TXNDC9, SS18,
KRT20, EIF5B, OLFML2A, IMPA2, MCL1, MMP2, TUBB3, FLNA, ABHD6, TBX2, HMOX2, PELI1, TUBB2B, CASP2, NEFH, EXOC5, ZNF430, TOX3, SULT1C2, RET, AMOTL2, EPS8L2, SPIN1, PGAM1, CPE,
MAP7, CITED2, DYNC1I2, MACF1, ZIC1, AOC1, EPB41L3, TMEM185B, ITPRID2, LIMCH1, GPSM2, CCNL2, DUSP4, ADI1, MMP3, AKAP8L, SASH1, AK1

Down-regulated or lower (245):
A2M, ACKR1, ACYP2, ADAM9, ADGRL4, ADH1B, ADIRF, AEBP1, AGA, AKT3, ALCAM, ALDH3A1, AMDHD2, ANGPT2, ANKRD36, APMAP, APOBEC3B, APOBEC3G, APOD, AQP9, ARHGAP15, ARHGAP26, ARMCX6, ASPN, ATOX1,
ATP1B3, ATP5F1E, BBOF1, BCHE, BEX4, BIRC3, BNIP3, C1S, C3, CCL19, CCL5, CCND2, CCP110, CD36, CD38, CD48, CD53, CDH5, CDK2AP1, CENPU, CETN2, CHP1, CHRDL1, CLGN, COL10A1,
COL15A1, COL6A2, COQ8A, CPA3, CREM, CRISP3, CSF2RB, CSGALNACT1, CSTA, CTSK, CTSW, CXCL13, CYP1B1, CYP4F3, DDX3Y, DEPTOR, DLK1, DMAC2L, E2F2, EFHC2, EGFL6, EIF1AY, ELF5, ELK3, ELOVL6,
EMCN, ENPEP, F8, FABP4, FABP7, FADS1, FECH, FGG, FKBP11, FMO3, FYB1, G0S2, G3BP1, GABRP, GALC, GATA2, GGH, GIMAP6, GINS1, GMFG, GNAS, GPNMB, GPX3, GSTO1, HEBP1,
HP, HSD11B1, IFI16, IGFBP4, IKZF1, IL7R, IMPA1, JCHAIN, KAT2B, KDM5D, KIFAP3, KLF11, KLHL24, KRT13, KRT14, KRT15, KRT17, KRT19, KRT5, LAMC1, LDLRAD4, LGALS1, LGALS3, LMO4, LOX,
LRRC23, LTF, LXN, LYRM1, LZTFL1, MAGEA12, MAGEA3, MAGEA6, MAGEB2, MAGED1, MAP9, MDK, MEF2C, MGAT2, MICAL2, MIS18BP1, MLF1, MMP9, MSMB, MT1X, MYBL1, NANS, NAP1L3, NDN, NDUFC1,
NEK2, NELL2, NFKBIE, NID2, NIPSNAP2, NMU, NNMT, NPC2, NPTX2, NRN1, NSFL1C, NUAK1, NUCB2, NUDT11, NUP62CL, NUSAP1, PAK1, PCNA, PCOLCE2, PDIA3, PDK4, PHGDH, PIK3R1, PLA1A, PLCB1,
PLTP, PLXNC1, PNMA8A, POLG2, POMZP3, POSTN, PPOX, PPP2R3C, PPP3CA, PRAME, PRKACB, PRKAR2B, PRKCB, PSMD10, PTGES, PTTG1, RABGAP1L, RARRES1, RGS1, RGS10, ROPN1B, RORA, RPS4Y1, RRAGD, RSRC1,
RUNX3, S100P, SAMSN1, SCD, SERPINA3, SERPINE2, SERPINF1, SFRP1, SH3BGRL, SLPI, SNRPB, SNX10, SOS2, SPARC, SPCS3, SPINT2, SRGN, SRPX, STAT4, STEAP1, STK10, STXBP2, TAL1, TASP1, TBC1D15,
TENT5C, TGM2, THAP12, THBS2, TM6SF1, TMEM106B, TMEM268, TMEM38B, TMSB15A, TMX4, TPSAB1, TPSB2, TSPYL5, TTC33, TYMS, UAP1, UGT2B28, VCAM1, WWOX, ZBTB16
